Organism: Homo sapiens
Source: Harmonizome dataset Tahoe Therapeutics Tahoe 100M Perturbation Atlas
Set type: drug perturbation
Association: gene-drug perturbation associations by differential expression of gene following drug perturbation
Measurement: gene expression by RNA-seq

Increased expression (100):
- AHNAK (AHNAK nucleoprotein)
- PDE4D (phosphodiesterase 4D)
- PTMA (prothymosin alpha)
- EEF1A1 (eukaryotic translation elongation factor 1 alpha 1)
- RPS6 (ribosomal protein S6)
- PKM (pyruvate kinase M1/2)
- VCL (vinculin)
- HSP90AB1 (heat shock protein 90 alpha family class B member 1)
- GAPDH (glyceraldehyde-3-phosphate dehydrogenase)
- PDE4B (phosphodiesterase 4B)
- EZR (ezrin)
- TMSB4X (thymosin beta 4 X-linked)
- SOX6 (SRY-box transcription factor 6)
- ANXA1 (annexin A1)
- HDAC9 (histone deacetylase 9)
- RPL3 (ribosomal protein L3)
- PDGFC (platelet derived growth factor C)
- SPATS2L (spermatogenesis associated serine rich 2 like)
- EIF4A2 (eukaryotic translation initiation factor 4A2)
- NPM1 (nucleophosmin 1)
- MKI67 (marker of proliferation Ki-67)
- TJP1 (tight junction protein 1)
- EIF3A (eukaryotic translation initiation factor 3 subunit A)
- SCD (stearoyl-CoA desaturase)
- NFAT5 (nuclear factor of activated T cells 5)
- EML4 (EMAP like 4)
- SLC38A2 (solute carrier family 38 member 2)
- RPS8 (ribosomal protein S8)
- EEF1G (eukaryotic translation elongation factor 1 gamma)
- JMJD1C (jumonji domain containing 1C)
- HNRNPU (heterogeneous nuclear ribonucleoprotein U)
- CITED2 (Cbp/p300 interacting transactivator with ED-rich tail 2)
- BNIP3 (BCL2 interacting protein 3)
- ASH1L (ASH1 like histone lysine methyltransferase)
- HSPA8 (heat shock protein family A (Hsp70) member 8)
- HSP90AA1 (heat shock protein 90 alpha family class A member 1)
- PRRC2C (proline rich coiled-coil 2C)
- PPP3CA (protein phosphatase 3 catalytic subunit alpha)
- ENO1 (enolase 1)
- CENPF (centromere protein F)
- CRIM1 (cysteine rich transmembrane BMP regulator 1)
- PPP1R15A (protein phosphatase 1 regulatory subunit 15A)
- SFTPA2 (surfactant protein A2)
- PYGB (glycogen phosphorylase B)
- WAC (WW domain containing adaptor with coiled-coil)
- ZEB1 (zinc finger E-box binding homeobox 1)
- ECT2 (epithelial cell transforming 2)
- SYNE2 (spectrin repeat containing nuclear envelope protein 2)
- EGFR (epidermal growth factor receptor)
- SPTAN1 (spectrin alpha, non-erythrocytic 1)
- TRIO (trio Rho guanine nucleotide exchange factor)
- H1-4 (H1.4 linker histone, cluster member)
- CSDE1 (cold shock domain containing E1)
- SPTBN1 (spectrin beta, non-erythrocytic 1)
- TGFBR3 (transforming growth factor beta receptor 3)
- TXNIP (thioredoxin interacting protein)
- DNAJC5 (DnaJ heat shock protein family (Hsp40) member C5)
- FOXP1 (forkhead box P1)
- MED13 (mediator complex subunit 13)
- YBX1 (Y-box binding protein 1)
- IQGAP1 (IQ motif containing GTPase activating protein 1)
- FNIP1 (folliculin interacting protein 1)
- CALM2 (calmodulin 2)
- KTN1 (kinectin 1)
- SBF2 (SET binding factor 2)
- PGK1 (phosphoglycerate kinase 1)
- EEF2 (eukaryotic translation elongation factor 2)
- ZNF608 (zinc finger protein 608)
- SSBP2 (single stranded DNA binding protein 2)
- RPS2 (ribosomal protein S2)
- TNRC6B (trinucleotide repeat containing adaptor 6B)
- SLMAP (sarcolemma associated protein)
- PICALM (phosphatidylinositol binding clathrin assembly protein)
- TASOR2 (transcription activation suppressor family member 2)
- RPL19 (ribosomal protein L19)
- PUM2 (pumilio RNA binding family member 2)
- PRPF38B (pre-mRNA processing factor 38B)
- HEG1 (heart development protein with EGF like domains 1)
- TOP2A (DNA topoisomerase II alpha)
- MINDY2 (MINDY lysine 48 deubiquitinase 2)
- DSCAM (DS cell adhesion molecule)
- CAMTA1 (calmodulin binding transcription activator 1)
- YWHAZ (tyrosine 3-monooxygenase/tryptophan 5-monooxygenase activation protein zeta)
- LPP (LIM domain containing preferred translocation partner in lipoma)
- OGA (O-GlcNAcase)
- TXNRD1 (thioredoxin reductase 1)
- EIF4B (eukaryotic translation initiation factor 4B)
- PABPC1 (poly(A) binding protein cytoplasmic 1)
- SETD5 (SET domain containing 5)
- CKAP5 (cytoskeleton associated protein 5)
- KMT2E (lysine methyltransferase 2E (inactive))
- GOLGA4 (golgin A4)
- ATRX (ATRX chromatin remodeler)
- ARID4B (AT-rich interaction domain 4B)
- MACF1 (microtubule actin crosslinking factor 1)
- MED13L (mediator complex subunit 13L)
- ANKRD17 (ankyrin repeat domain 17)
- TACC2 (transforming acidic coiled-coil containing protein 2)
- SMC3 (structural maintenance of chromosomes 3)
- ASPH (aspartate beta-hydroxylase)

Decreased expression (100):
- BMP10 (bone morphogenetic protein 10)
- GARS1 (glycyl-tRNA synthetase 1)
- IMMP2L (inner mitochondrial membrane peptidase subunit 2)
- KIAA1958 (KIAA1958)
- TPT1 (tumor protein, translationally-controlled 1)
- RPS24 (ribosomal protein S24)
- NEBL (nebulette)
- S100A6 (S100 calcium binding protein A6)
- ASNS (asparagine synthetase (glutamine-hydrolyzing))
- VDAC1 (voltage dependent anion channel 1)
- ARL6IP1 (ARL6 interacting reticulophagy regulator 1)
- NFE2L2 (NFE2 like bZIP transcription factor 2)
- TNFRSF11B (TNF receptor superfamily member 11b)
- RPS13 (ribosomal protein S13)
- SCLT1 (sodium channel and clathrin linker 1)
- MTHFD1L (methylenetetrahydrofolate dehydrogenase (NADP+ dependent) 1 like)
- RIGI (RNA sensor RIG-I)
- G2E3 (G2/M-phase specific E3 ubiquitin protein ligase)
- RBMS3 (RNA binding motif single stranded interacting protein 3)
- SESN2 (sestrin 2)
- RPL30 (ribosomal protein L30)
- SEC13 (SEC13 homolog, nuclear pore and COPII component)
- IFI6 (interferon alpha inducible protein 6)
- TMSB10 (thymosin beta 10)
- HLA-B (major histocompatibility complex, class I, B)
- SQSTM1 (sequestosome 1)
- NFIA (nuclear factor I A)
- XBP1 (X-box binding protein 1)
- UBE2D3 (ubiquitin conjugating enzyme E2 D3)
- PLSCR1 (phospholipid scramblase 1)
- DDIT4 (DNA damage inducible transcript 4)
- ZNFX1 (zinc finger NFX1-type containing 1)
- LCORL (ligand dependent nuclear receptor corepressor like)
- PPP1CC (protein phosphatase 1 catalytic subunit gamma)
- DIAPH2 (diaphanous related formin 2)
- OGT (O-linked N-acetylglucosamine (GlcNAc) transferase)
- FHIT (fragile histidine triad diadenosine triphosphatase)
- NCOA1 (nuclear receptor coactivator 1)
- PHYKPL (5-phosphohydroxy-L-lysine phospho-lyase)
- ENOSF1 (enolase superfamily member 1)
- ACTN4 (actinin alpha 4)
- RAB2A (RAB2A, member RAS oncogene family)
- RPLP0 (ribosomal protein lateral stalk subunit P0)
- NCOR1 (nuclear receptor corepressor 1)
- CORIN (corin, serine peptidase)
- CRLS1 (cardiolipin synthase 1)
- PDPK1 (3-phosphoinositide dependent protein kinase 1)
- HSPA5 (heat shock protein family A (Hsp70) member 5)
- AFG1L (AFG1 like ATPase)
- MDN1 (midasin AAA ATPase 1)
- KPNB1 (karyopherin subunit beta 1)
- MT2A (metallothionein 2A)
- RASA3 (RAS p21 protein activator 3)
- RPL36A (ribosomal protein L36a)
- TRIM14 (tripartite motif containing 14)
- MAP4K5 (mitogen-activated protein kinase kinase kinase kinase 5)
- CENATAC (centrosomal AT-AC splicing factor)
- ZNF236 (zinc finger protein 236)
- MAP2K5 (mitogen-activated protein kinase kinase 5)
- HIBCH (3-hydroxyisobutyryl-CoA hydrolase)
- ARL5A (ARF like GTPase 5A)
- ANXA2 (annexin A2)
- AK3 (adenylate kinase 3)
- RNF121 (ring finger protein 121)
- CAPZA1 (capping actin protein of muscle Z-line subunit alpha 1)
- PRKRA (protein activator of interferon induced protein kinase EIF2AK2)
- SPRY4 (sprouty RTK signaling antagonist 4)
- IFITM1 (interferon induced transmembrane protein 1)
- DCTN4 (dynactin subunit 4)
- AGO4 (argonaute RISC component 4)
- TCEA1 (transcription elongation factor A1)
- CRK (CRK proto-oncogene, adaptor protein)
- SKIC3 (SKI3 subunit of superkiller complex)
- HNRNPF (heterogeneous nuclear ribonucleoprotein F)
- BRAF (B-Raf proto-oncogene, serine/threonine kinase)
- PRELID2 (PRELI domain containing 2)
- RAN (RAN, member RAS oncogene family)
- IFITM3 (interferon induced transmembrane protein 3)
- CALM1 (calmodulin 1)
- BCAS3 (BCAS3 microtubule associated cell migration factor)
- CCNI (cyclin I)
- SENP7 (SUMO specific peptidase 7)
- CIRSR (corepressor of RBPJ and splicing regulator)
- HERC6 (HECT and RLD domain containing E3 ubiquitin protein ligase family member 6)
- CNTNAP3B (contactin associated protein family member 3B)
- H3-3B (H3.3 histone B)
- ANK2 (ankyrin 2)
- FOXN3 (forkhead box N3)
- TEX14 (testis expressed 14, intercellular bridge forming factor)
- TM7SF3 (transmembrane 7 superfamily member 3)
- PACRGL (parkin coregulated like)
- GNB1 (G protein subunit beta 1)
- KLF2 (KLF transcription factor 2)
- SMG6 (SMG6 nonsense mediated mRNA decay factor)
- XXYLT1 (xyloside xylosyltransferase 1)
- RAD51B (RAD51 paralog B)
- WARS1 (tryptophanyl-tRNA synthetase 1)
- FBXL17 (F-box and leucine rich repeat protein 17)
- COX8A (cytochrome c oxidase subunit 8A)
- RPL9 (ribosomal protein L9)

Set: Pasireotide (acetate)_SNU-1
Pasireotide (acetate) perturbation in SNU-1 cell line (Tahoe Therapeutics)
